Set: BE-59-WG31_1uM
Species: Homo sapiens
Database: Harmonizome dataset NIBR DRUG-seq U2OS MoA Box Gene Expression Profiles
Description: Dose=1uM, 3-(4-Methyl-1H-imidazol-1-yl)-N-(4-methyl-3-((4-(pyridin-3-yl)pyrimidin-2-yl)amino)phenyl)-5-(trifluoromethyl)benzamide, Abl Kinase Inhibitors;Bcr-Abl Kinase Inhibitors;Inhibitors of Signal Transduction Pathways targeting ABL1 (Novartis, 10256418)
Link: https://pubchem.ncbi.nlm.nih.gov/compound/10256418
Set type: drug perturbation
Association: gene-drug perturbation associations by differential expression of gene following drug perturbation
Measurement: gene expression by RNA-seq

Increased expression (12):
MT2A TIMP1 S100A2 TAGLN KRTAP2-3 LSM7 OCIAD2 LGALS1 ZNF593 LMNA ATOX1 NDUFB7

Decreased expression (5):
- UBE2O (ubiquitin conjugating enzyme E2 O)
- C1QTNF12 (C1q and TNF related 12)
- DHRS2 (dehydrogenase/reductase 2)
- CLPTM1L (CLPTM1 like)
- CRYAB (crystallin alpha B)
